Gene list: BRD-K76964878_EX-527_HA1E_24_h_0.04_um
Species: Homo sapiens
Database: Harmonizome dataset LINCS L1000 CMAP Signatures of Differentially Expressed Genes for Small Molecules
Set type: small molecule perturbation
Association: gene-small molecule associations by differential expression of gene following small molecule perturbation
Measurement: gene expression by L1000 assay

Increased expression (76):
- SLC7A11 (solute carrier family 7 member 11)
- LAMP3 (lysosome associated membrane protein 3)
- DDX3X (DEAD-box helicase 3 X-linked)
- FLRT3 (fibronectin leucine rich transmembrane protein 3)
- 1060P11.3
- ADAM28 (ADAM metallopeptidase domain 28)
- RGCC (regulator of cell cycle)
- SDC1 (syndecan 1)
- FBN1 (fibrillin 1)
- TCF4 (transcription factor 4)
- TGFB3 (transforming growth factor beta 3)
- ETS2 (ETS proto-oncogene 2, transcription factor)
- AZGP1 (alpha-2-glycoprotein 1, zinc-binding)
- GATA6 (GATA binding protein 6)
- CES1 (carboxylesterase 1)
- CD36 (CD36 molecule (CD36 blood group))
- ANOS1 (anosmin 1)
- ALDH1A1 (aldehyde dehydrogenase 1 family member A1)
- CDH11 (cadherin 11)
- SORL1 (sortilin related receptor 1)
- CLEC2B (C-type lectin domain family 2 member B)
- RGS1 (regulator of G protein signaling 1)
- TFAP2A (transcription factor AP-2 alpha)
- IGKC (immunoglobulin kappa constant)
- SUPV3L1 (Suv3 like RNA helicase)
- LRRC17 (leucine rich repeat containing 17)
- IGKV4-1 (immunoglobulin kappa variable 4-1)
- VDAC1 (voltage dependent anion channel 1)
- SCARB2 (scavenger receptor class B member 2)
- VPS28 (VPS28 subunit of ESCRT-I)
- PPFIA1 (PPFI scaffold protein A1)
- BTG2 (BTG anti-proliferation factor 2)
- IGL (immunoglobulin lambda locus)
- CTTN (cortactin)
- ALAS1 (5'-aminolevulinate synthase 1)
- OGN (osteoglycin)
- IGHD (immunoglobulin heavy constant delta)
- IGHM (immunoglobulin heavy constant mu)
- A2M (alpha-2-macroglobulin)
- ZFP36 (ZFP36 zinc finger CCCH-type)
- RARRES2 (retinoic acid receptor responder 2)
- SNAI2 (snail family transcriptional repressor 2)
- FABP4 (fatty acid binding protein 4)
- CHI3L1 (chitinase 3 like 1)
- POSTN (periostin)
- KANK1 (KN motif and ankyrin repeat domains 1)
- VWF (von Willebrand factor)
- MFAP5 (microfibril associated protein 5)
- SLAMF7 (SLAM family member 7)
- ASPN (asporin)
- ITGA4 (integrin subunit alpha 4)
- IL6ST (interleukin 6 cytokine family signal transducer)
- IGKV1-5 (immunoglobulin kappa variable 1-5)
- CORO1A (coronin 1A)
- ZNF318 (zinc finger protein 318)
- HCLS1 (hematopoietic cell-specific Lyn substrate 1)
- CD38 (CD38 molecule)
- MICAL1 (microtubule associated monooxygenase, calponin and LIM domain containing 1)
- GASK1B (golgi associated kinase 1B)
- TACSTD2 (tumor associated calcium signal transducer 2)
- FLRT2 (fibronectin leucine rich transmembrane protein 2)
- MEF2C (myocyte enhancer factor 2C)
- GUSBP11 (GUSB pseudogene 11)
- CXCR4 (C-X-C motif chemokine receptor 4)
- SEL1L3 (SEL1L family member 3)
- GPRC5B (G protein-coupled receptor class C group 5 member B)
- SLPI (secretory leukocyte peptidase inhibitor)
- NMU (neuromedin U)
- RFTN1 (raftlin, lipid raft linker 1)
- FAM107A (family with sequence similarity 107 member A)
- EPAS1 (endothelial PAS domain protein 1)
- LAMP5 (lysosome associated membrane protein 5)
- CSF2RB (colony stimulating factor 2 receptor subunit beta)
- IGLJ3 (immunoglobulin lambda joining 3)
- IGLL3P (immunoglobulin lambda like polypeptide 3, pseudogene)
- HBB (hemoglobin subunit beta)

Decreased expression (39):
DNAJC12, PLOD2, CYP1B1, TIMM9, AK4, CAPZB, ACOX2, CYB5A, PKM, CXCL5, SLC2A3, EPHX1, PLAU, TNC, S100A10, CHN2, CDC123, PDLIM5, FAM162A, ENO2, ESR1, AP2M1, NME1, NDN, ARMCX6,
MT1G, GPRC5A, TPI1, H1-0, CST1, IFITM1, PGAM1, TCEAL9, NME4, AKR7A2, ARF3, TGFBI, ENO1, SNRPB
